non-systemic juvenile idiopathic arthritis (sJIA) (subgroup-oligoarticular) DOID-848 human GSE21521 sample 577
Homo sapiens, Enrichr library Disease Perturbations from GEO

Study: GSE21521
Set type: genes differentially expressed in disease samples or models against controls
Resource: http://www.ncbi.nlm.nih.gov/geo/

Up-regulated or higher (348):
ADGRA1, ADGRE3, ADM, AK5, AKAP19, ALOX12, ALOX15, APOBEC3B, AREG, ARHGAP17, ARHGAP42, ATP1A1, ATP2B1-AS1, BABAM2-AS1, BANK1, BCL10, BCL2A1, BCL7A, BEST1, BEX3, BHLHE40, BLVRA, BTG1, C14ORF181, C19orf33,
C21ORF116, C5AR1, C9orf72, CA2, CAVIN2, CBR3, CCL2, CCL3, CCL4, CCL8, CCNA1, CD1A, CD38, CD79A, CD83, CDKN1A, CEACAM8, CEBPD, CHI3L2, CHID1, CLEC10A, CLEC1A, CLEC1B, CLIC4, CORO2B,
COXFA4L3, CPVL, CR1L, CRISP3, CRYBB2, CSRNP1, CTNNA2, CXCL10, CXCL2, CXCL3, CXCL8, CYP27A1, CYSTM1, DACT1, DDIT4, DEFA3, DKFZP434C153, DNAAF1, DSC1, DSP, DUSP1, EGF, EGR1, EGR3, EIF1,
EIF4G3, EIF5A, ELOVL7, ENKUR, EPSTI1, EREG, ETS2, F13A1, FAM110D, FAM111B, FAM81B, FAS-AS1, FAXDC2, FCRLA, FCRLB, FLJ32255, FLJ38773, FOLR1, FOS, FOSB, FPR1, FPR2, FTH1, G0S2, GADD45B,
GGTA1P, GNAZ, GNG11, GNG2, GNG3, GPM6A, GRB14, GSPT2, GUCY1A1, GUCY1B1, H1-0, H1-2, H1-3, H2AC18, H2AC19, H2BC12L, H2BC5, H2BC6, H2BC7, H2BC8, H2BC9, H4C3, HBEGF, HBG2, HESX1,
HGD, HLA-B, HLA-DPA1, HLA-DPA2, HLA-DPB2, HNRNPL, HP, HPR, HTATSF1P2, ID1, ID3, IER2, IER3, IER5, IFI27, IFI44L, IFI6, IFIT1, IFIT2, IFIT3, IGHA2, IGHV5-78, IGKV1OR2-108, IGKV3D-15, IGKV4-1,
IGLV1-40, IGLV2-11, IGLV2-23, IGLV@, IL1B, IRS1, ISG15, JAKMIP2, JOSD1, JUN, JUNB, JUP, KHDRBS2, KIF18B, KLF10, KLF4, LAMP3, LAP3, LGALS2, LGALS3BP, LHFPL6, LILRA3, LINC00189, LINC00487, LINC01003,
LINC01013, LINC01410, LINC01504, LOC100130938, LOC100131354, LOC100132147, LOC100132891, LOC100134317, LOC100288675, LOC100288954, LOC100289049, LOC100289251, LOC100505481, LOC100505501, LOC100506476, LOC100506922, LOC101927851, LOC113230, LOC283278, LOC284242, LOC286087, LOC339803, LOC399900, LOC613266, LOC642846,
LOC643072, LOC644656, LOC645984, LOC652493, LOC730631, LPAR4, LRRC25, LSM7, LTBP1, LUM, LYSET, MACROD2, MAP1B, MAP3K8, MARCHF2, MBNL1-AS1, MEX3C, MIR22HG, MMD, MMP1, MMRN1, MOB3B, MOP-1, MS4A4A, MX1,
MYBL2, MYL4, MYO5C, NAMPT, NAP1L5, NAT8B, NEXN, NFKBIA, NFKBIZ, NLRP2, NLRP3, NR4A2, NRG1, NSMCE3, NUDT11, OASL, ODAD4, ODC1, OR52K3P, OR7D2, ORM1, P2RY10, P2RY12, PAX8-AS1, PBX1,
PDE4B, PDLIM1, PEAR1, PER1, PF4, PHACTR1, PKIG, PLEKHG1, PLOD2, PLS3, PMAIP1, PNOC, PPBP, PPFIA4, PPP1R15A, PPP1R17, PRKAR2B, PROCR, PROS1, PSMA8, PTGS2, PTX3, RALGPS2, RAP2C, RASGEF1B,
RBM20, RHOBTB1, RNF103, RNF157-AS1, RNF182, RPPH1, RPRM, RSAD2, SAMD9L, SAMSN1, SDHAF3, SERPING1, SETP4, SIGLEC1, SIK1, SLC25A51, SLC2A14, SLC2A3, SLC7A3, SNORA28, SOCS3, SOD2, SRGN, SSBP3, STEAP1B,
STOX1, SYNE4, TAGLN2, TAPBPL, TCL1A, TDRP, TENT5C, THBD, THBS1, TKTL1, TMEM156, TMPO-AS1, TNF, TNFAIP3, TNFRSF13B, TNFRSF17, TNFSF4, TOB1, TPPP3, TRBV27, TRBV7-8, TREML1, TREML2, TSIX, TSPAN33,
TSPYL5, TTC7B, TUBB1, TUBB6, TYMP, UCP2, USP18, USP6NL, VANGL2, VEGFA, VPREB3, WASF1, WDR11-DT, XIST, ZFAND5, ZFP36, ZNF185, ZNF285, ZNF595, ZNF667-AS1, ZNRD2-DT, ZSCAN31, ZSWIM4

Down-regulated or lower (252):
IQCH-AS1 LINC00852 RPA4 SRSF4 TEKT4P2 MACROD2-AS1 DIO2-AS1 COLQ LOC100131993 B3GALT2 CATSPER2P1 LINC00339 LOC400099 LOC100131541 SND1-IT1 MPV17L NAP1L2 VENTX ELOVL4 ODAD1 HTR2B FLJ31958 LOC101928324 CENPK ABCA17P
GPAT2 CLEC4C LOC284513 LOC100288152 VASH1 ZFP14 CLHC1 ZKSCAN2 CXCR3 PPARGC1A C14orf132 KCNA5 SCRIB NECTIN3 EPHA1-AS1 GPM6B SPRTN KANSL1-AS1 GJB6 LOC100287401 LOC100506501 CYP1B1-AS1 DDB2 SMYD4 SNHG22
RIGI RAPH1 TNFRSF21 KDM5D LOC100506870 UQCRC1 GLB1L ZFP37 ICAM4 SIGLEC17P RPS24 ANKRD20A9P HERC2P3 LINC00944 FGF9 SCART1 PRPF3 LRRC37A3 DKFZP667F0711 ADAMTS5 LYZ ANO5 AP5S1 MISO1 ZNF630
TUBGCP5 WDR86 RUNX1-IT1 TMED6 LRRC36 LOC100507100 HTRA1 VNN1 EIF1AY LINC00622 MAP3K15 RUNDC3B LINC00294 LOC100288656 HBD LGALS4 FLJ44896 COL5A2 PRSS16 TSPAN16 A2M-AS1 SMIM17 LOC100131564 TCN1 KIF5C
LOC283588 MAP3K21 KIF4A ZMAT4 LOC100505656 ARL17B AHRR PRSS35 LRRC39 CA5B FREM3 ERMARD USP9Y ZNF662 PTP4A3 MCOLN2 PTGDS PLGLB2 ZNF14 ZFP57 GOLGA6L6 HOTAIRM1 ACVR1C KLRC1 PCAT19
CFH CBFA2T3 ADA ZNF850 KANSL1 TXLNGY COL24A1 TTTY10 CATSPER2 NANOG RPS4Y1 LPL LINC01252 BATF3 CUTALP EVA1C SOS1-IT1 HBA1 IFFO1 CX3CR1 LOC283357 ALDH1A1 NPTN-IT1 SIGLEC15 LOC100506395
MAFIP P2RY14 LOC285835 LOC283922 JAZF1-AS1 SLITRK4 LINC00685 LOC100506245 SERPINF1 SNORD8 ZNF791 RADX LINC00173 SEC61B SPRED1 TNFRSF10A-DT LOC100996286 RBPMS2 ASAP1-IT2 C3 CFHR1 USP43 AGBL2 PNP ITPK1-AS1
ZNF204P ZNF780A IL13RA1 SCGB3A1 CARD6 LOC389834 LOC646934 LAMP5 LOC100287689 CHRM3-AS2 SLPI CXCR6 LOC100130691 NEFL TAFA1 CTBP1-AS OVOS2P FLT3 LOC100507397 DSEL EPCAM TSNAX-DISC1 BMPR1A LOC100506856 LOC101927636
ADIRF-AS1 FAM153A GAS6-AS1 DKFZP586B0319 COL5A3 POMZP3 MYO6 PDZD4 LILRA4 LINC01000 LOC646014 PRRG1 OLIG1 SYTL1 LOC101927648 LOC100505608 LSG1 MDS2 PGGHG ANK3 LOC284009 FOLR3 COX17 TTC21B LOC100289465
NPIPB5 HARBI1 SYCP2L LINC00996 EOGT LOC100506238 FAHD2B ZSWIM5 TMEM181 LOC200772 LOC100510495 GNLY LOC221272 MIR646HG FKBP5 PROM1 WDR11 EOLA1-DT HLA-DRB4 FDPSP2 CUX2 PSMA3-AS1 LOC100128737 TDRD12 FAM153B
CLEC5A TPBG
